HERC5
Homo sapiens, Harmonizome dataset LINCS L1000 CMAP CRISPR Knockout Consensus Signatures

HECT and RLD domain containing E3 ubiquitin protein ligase 5. This gene is a member of the HERC family of ubiquitin ligases and encodes a protein with a HECT domain and five RCC1 repeats. Pro-inflammatory cytokines upregulate expression of this gene in endothelial cells. The protein localizes to the cytoplasm and perinuclear region and functions as an interferon-induced E3 protein ligase that mediates ISGylation of protein targets. The gene lies in a cluster of HERC family genes on chromosome 4. [provided by RefSeq, Jul 2008] (NCBI Entrez Gene Database, 51191)

Link: https://ncbi.nlm.nih.gov/gene/51191
Set type: gene perturbation
Association: gene-gene associations by differential expression of gene A following perturbation of gene B
Measurement: gene expression by L1000 assay

Increased expression (250):
SSBP2, ADO, SPINK1, SPRED2, PDGFRA, SULT1C2, AKR1B10, CYP1B1, PDGFD, EGR2, GPC3, AKR1C3, NEFH, CHAC1, UCHL1, IL1R1, FGFR1, RPS4Y1, SNAP25, C14orf132, CXCL14, LGR4, ADGRL2, HEPH, MDK,
PHLDA1, ANK2, PCOLCE2, RGL1, AKR1C2, SUPV3L1, TUBB2A, LGALS4, TOX, REG1A, SPRY1, MATN2, PLXNA1, MGLL, ADGRG2, CRISPLD2, GPR137B, AKR1C1, GATA6, PNMA1, INAVA, PBLD, MMD, CLTB, HNMT,
LPCAT1, OLFML3, ACSL4, CLEC3B, TUBB2B, BRD4, DDR2, DPYD, REG3A, FBXL12, FBLN1, POSTN, PTN, PTP4A3, GALC, FOXF2, COLEC12, DPYSL2, TSPAN4, CRIM1, IGFBP6, SEPTIN10, SLC3A1, EGLN3, RCAN2,
NID1, EPB41L3, INA, STC2, RRAGA, SYNPO, ANPEP, MEIS2, IGSF3, LYPD1, COL14A1, ANXA4, NELL1, SST, MFAP4, ENPP2, AKR1B1, AOC1, CPE, MAF, FXYD2, GLS, ROBO1, ARG2, GPX3,
SOAT1, FUT8, LORICRIN, MMP2, NTS, RBM47, NIBAN1, BMP2, PPP1R16B, LAPTM4B, ALDOB, TYRP1, IFI27, ZFP36L1, ADH1B, STMN2, SPON2, DNAJB6, ABCC3, IER5, G0S2, DEFA5, ANXA5, PIK3C2B, HSPA2,
GBA1LP, FST, LGALS3BP, RGS5, ELN, SGMS1, JAG1, CTSA, CIDEC, ITM2A, FKBP9, ITPK1, REC8, CALML3, PFKFB3, PTGER4, NDRG1, PLAAT3, PLA1A, SYNM, HIC2, MUC13, UNC45A, XCL1, CFH,
FRZB, CPB1, ZNF217, PLIN2, SEMA6A, SF3B4, RUBCN, AHNAK2, KANK2, RNASE1, CYP26B1, MEN1, MPDZ, FBXO21, TAX1BP3, GPR143, PIR, FZD2, GSTM3, ALDH1A2, KRT2, SYNGR3, JPT1, DAAM2, NDNF,
ANKRD11, NSG1, CBS, APOB, SLIT2, HPGD, BAD, GNG11, NR2F1, CCND2, GPX2, FZD5, VPS72, PCSK5, CHRNA3, ACOT7, CTSK, HMGN3, ZEB1, TUFT1, NCOA2, PLXNB2, SLAMF1, PPP1R3C, ACTA2,
DKK2, POGLUT2, CHN1, SGCD, TKTL1, RGS13, STON1, TCF21, LCE2B, DOK5, VEGFA, RHOBTB1, NINL, CHGB, TLR4, KLF4, FNBP1, EML1, UBE2D1, CHGA, FEZ1, NFASC, GYG2, BHMT2, CYP4B1,
BCAT2, SMAD6, PDZD2, REG1B, ISYNA1, PLBD1, BCOR, PLCXD1, LSM5, CHFR, ARHGEF12, SEMA3C, TULP3, MTMR11, TSPAN8, MIR22HG, EMP2, CLCA1, CRYBG3, OGN, AQP3, PLSCR3, SLIT1, UPP1, STXBP6

Decreased expression (250):
LTF, S100A8, MAP7, METRN, S100A9, ESR1, HSPB1, TACSTD2, PROM1, LXN, XPO7, SLPI, NNMT, DNAJA3, WDR7, GANAB, RHOB, TPD52L1, TXNIP, ELANE, PAN2, H1-0, SERPINA1, MNDA, MMP12,
MYB, SLC26A2, PDAP1, SLC15A2, EIF2S3, GPX1, GUSBP3, CSGALNACT1, CXCL8, MMP7, RGS10, RARRES1, PRTN3, CTSS, SOD2, RAD23B, GABRP, SLC25A37, SORBS2, GNAS, SCD5, CRK, MARCO, TLK2, KRT6A,
MPO, PRMT1, CD163, CTSB, SELL, RPL14, MMP9, GALNT7, KRT7, CLDN3, LYZ, SERPINA3, TGM2, NDRG2, GTF2I, EIF5A, ZNF652, LONP2, ANXA6, CLEC5A, ITGA6, SLC2A5, RGCC, GLUL, ERAP2,
HSD17B6, EHF, TLE5, SH3YL1, DNAJC7, TSC22D1, HERPUD1, LAPTM5, RMND1, IPO7, CLEC11A, ZDHHC6, CLDN4, CD14, CCN2, SFRP4, SEL1L3, SCAMP1, MAP3K5, SLC27A5, MS4A3, TFF1, AK1, SIGLEC15, TMED9,
CASP2, MSX1, TLR2, SLC5A6, ESRP1, HBB, ITGB3, MTUS1, ZNF721, TXNL1, ASCL1, LMAN1, CNOT7, C3, ERG, CYBB, RNFT1, ACTB, TSPAN13, MYBPC1, OPHN1, UBXN7, PLAUR, IFITM3, TRH,
ZBTB18, FMO3, NPIPB3, DLST, RXYLT1, CYP1A2, RETREG1, RNASE2, GTF2H3, ETNPPL, VAMP8, SERPINB5, COBL, PDE4B, SLC1A1, ARL6IP5, TCIM, S100A12, CKS2, CHI3L1, LRRC37A3, TEX2, MBD2, NR1D2, INHBA,
BAALC, HIPK3, MGP, GUCY2C, PILRB, ZNF430, IRS2, AZU1, ATP5MC2, MARCHF3, CALR, APMAP, CLDN7, PRPF19, KCNN4, CSF3R, EFNA1, PTBP3, SSR3, ALOX5AP, SLC1A3, FABP7, GSTO1, CYBA, F3,
TRAPPC3, KRT5, AP1S1, NFAT5, SAT1, PPP2R2A, MRPS33, RFC5, APOC1, GREM1, ACAA1, MMP8, SCARB2, ANKRD28, CHI3L2, ARHGDIB, CLDN8, CXCL5, KDM7A, PRRG4, ENTPD4, SLC38A2, HS3ST1, NPM1, CCL18,
AQP4, FUS, ABAT, MYL6B, EIF4B, TSPAN31, CST7, FKBP14, CAPN7, ERGIC3, TNFRSF10B, UQCRH, ACYP2, NEAT1, CYP4F3, PLA2G7, FAM216A, KHDRBS3, LECT2, FPR1, PSD3, LRIG1, ZKSCAN1, LZTFL1, LARS1,
ZNF264, MYLIP, HP, DLK1, TNFRSF12A, F12, KRT6B, ZYX, NDFIP1, PMP2, ART3, SPARC, CHPT1, PRR11, FKBP10, PADI2, HCRTR1, KRCC1, MAPT, HCK, EEF2, KRT15, H1-10, LY75, IGFBP2
